Organism: Homo sapiens
Source: Enrichr library LINCS L1000 Chem Pert Consensus Sigs
Set type: genes differentially expressed after treatment with a drug or compound
Resource: https://maayanlab.cloud/sigcom-lincs/#/Download

Up-regulated or higher (245):
A2M, ADAM28, ADGRG2, ADGRG6, ADH1B, ADSL, AMPH, ANGPT1, ANXA10, APOBEC3G, AQP3, ARHGAP44, ARHGEF3, ARL4D, ARMCX2, ARPC1A, ASF1A, ATP6V1D, BEX3, BTG3, C5, C6, C7, CA9, CADM1,
CARHSP1, CAV1, CCK, CCNA2, CCNC, CD200, CD44, CDH6, CFAP20, CFH, CHGB, CIAO2B, CITED2, CLDN10, CLEC2B, COL1A2, COL2A1, COMMD10, COX7A2, COXFA4L2, CP, CPB2, CRABP2, CRCT1, CREB3L2,
CTNND1, CXCL10, CXCL11, CYCS, CYP4B1, DAPK1, DAXX, DCTN3, DEFB1, DEPP1, DUSP1, EAPP, EGLN3, EIF3K, ELOVL4, EMP2, EMX2, ETV5, EXOC5, FBLN1, FCGR2B, FCN3, FGG, FIS1, FMO2,
FOCAD, FUT1, FXYD2, GALNT14, GDI2, GJA1, GLO1, GNPTAB, GOLT1B, GPNMB, GPRC5A, GPRC5C, GPX3, GSTP1, GSTT1, HIGD1A, HLA-DQA1, HOPX, HOXB2, HPGD, HRAS, ID1, ID4, IDO1, IFI16,
IFI44L, IFIT1, IFITM1, IFNAR1, IMPA2, IPO7, ITGA3, ITGA6, JPT1, KCNJ15, KCTD12, KIF18A, KIF20A, KLF10, KRT13, LAMP3, LPAR6, LPCAT1, LRRC17, LSM1, LY6H, LY96, LYPD1, LYZ, MAPK13,
MDFIC, MECOM, MEIS1, MET, MPZL2, MRPL17, MRPL23, MSR1, MT1E, MYL9, MZT2A, NDFIP1, NEMP1, NNAT, NOL3, NPTX2, NR3C1, NREP, NVL, OLFM1, OXA1L, PCNA, PCSK1N, PDGFD, PEG10,
PITX1, PLA2G15, PLK1, PMM1, POLR2E, POLR2L, PPP1CA, PPP1R15A, PPP1R3C, PPP2R3A, PPP2R3C, PPP4C, PRIM2, PRODH, PSCA, PSMB4, PTHLH, PVALB, RAB5IF, RARRES2, RBM3, RBX1, RGCC, RGS10, RIPK4,
RNASET2, RPS5, RSAD2, S100A8, SCEL, SDC2, SELENOW, SEMA3A, SERPINB1, SERPINB2, SERPING1, SFTPA2, SFTPB, SFTPC, SFTPD, SGCB, SHB, SIRT3, SIVA1, SIX1, SLC35G2, SLC37A4, SLC6A3, SLPI, SMAD1,
SNAP25, SNRPB, SNX7, SPARC, SPINK1, SPINK5, SPRR3, SRGN, SRP54, SSR1, SSR2, SST, STUB1, SYT17, TAGLN2, TCEAL9, TDO2, TENT5A, TFPI2, TMEM14B, TMEM45A, TMPO, TMSB15A, TNFSF10, TOMM22,
TOP1, TRAM1, TRAPPC4, TREM2, TUBA4A, TUBB, TUBB2A, TUBB3, TUBB6, TUSC3, TXNDC9, UCHL1, UQCRB, VAMP5, VAMP8, VKORC1, XRCC6, YIPF5, ZDHHC6, ZFPM2

Down-regulated or lower (247):
ABAT ABCB1 ABCB6 ABCC5 ABL1 ACKR3 ACSL3 ACSM3 ACTN1 ADCY2 AEBP1 AGR2 ALCAM ALDH6A1 ANK2 ANKRD10 ANPEP ARAP2 ARPP19 ATP2A3 ATP2B1 ATP8A1 AZGP1 BASP1 BCL2A1
BCR BIRC3 BPI CCL19 CCN1 CCNB2 CD19 CD72 CD9 CDC20 CDH17 CEACAM8 CHD7 CHN2 CHST15 CLDN3 CLIP2 CLMN CLU COBL COCH COL16A1 COMP CPM CRISPLD2
CSF2RB CSGALNACT1 CSTA CXCL1 CYFIP2 CYP1B1 CYP4F3 DACT1 DDX10 DDX3Y DEFA4 DEFA6 DHCR7 DMXL2 DNAJC12 DNAJC6 DPEP1 DST EFHD2 EFNB2 EIF1AY ELOVL5 EML3 EPCAM EREG
FABP1 FADS1 FADS2 FASN FGF13 FTH1 GALNT10 GAS7 GATA2 GATA3 GCH1 GDF15 GOLGA8A GPA33 GPD1L GPM6B GREM1 GRIA2 GYG1 HDAC4 HEPH HIP1R HMGCS1 HMOX1 HNRNPL
HSPA1A IARS2 ICA1 IL17RB INPPL1 INSIG1 IQGAP2 IRS2 ITGB4 JMJD6 KDM5D KLF2 KRT14 KRT15 KRT20 KRT23 KRT5 KRT81 LAMB2 LEF1 LGR5 LIPG LPIN1 LTF LY75
MACF1 MAFB MAGEA3 MAGEA6 MAMLD1 MAP7 MARCKS MCTP1 MEP1A MERTK MINK1 MMD MME MMP7 MMP9 MPO MRPS30 MS4A1 MSMO1 MUC2 MYB MYO5C NAMPT NCOA1 NKX3-1
NPY1R NRCAM NT5E NTRK2 OLFM4 P2RY13 PALLD PAX5 PCDH9 PCP4 PDE2A PDK4 PELI2 PIK3R1 PLEKHB1 PLXNA1 PLXNB1 PLXNC1 PMP22 POSTN PPM1H PPP3CA PRAME PRKCA PSD3
PTX3 PUF60 RAB29 RARRES1 RASSF2 REG3A RELB RNF144A RNF19B RPA3 RPS4Y1 S100P SAMD4A SC5D SCD SCGB2A2 SCRG1 SCRIB SCUBE2 SERPINA1 SERPINE2 SFN SFRP1 SFRP4 SIDT2
SLC12A2 SLC19A2 SLC26A3 SLC27A2 SLC39A14 SLC39A4 SLC39A6 SLC46A3 SLC4A4 SLC5A6 SORD SORL1 SOS2 SOX9 SPRY2 STC2 STEAP1 SYNM TACSTD2 TARP TBX3 TCIRG1 TCL1A TENM4 TFF1
TFF3 THBS4 TLE1 TLR4 TMEM100 TMT1A TNC TNIK TP53BP2 TPBG TPD52 TRAF5 TRH TRIM29 UGT2B28 VCL VPREB3 WLS WWOX ZBTB18 ZMAT3 ZNF91

Set: SA-1457472
